HSP90AB1
Homo sapiens, Harmonizome dataset LINCS L1000 CMAP CRISPR Knockout Consensus Signatures

heat shock protein 90kDa alpha (cytosolic), class B member 1. This gene encodes a member of the heat shock protein 90 family; these proteins are involved in signal transduction, protein folding and degradation and morphological evolution. This gene encodes the constitutive form of the cytosolic 90 kDa heat-shock protein and is thought to play a role in gastric apoptosis and inflammation. Alternative splicing results in multiple transcript variants. Pseudogenes have been identified on multiple chromosomes. [provided by RefSeq, Dec 2012] (NCBI Entrez Gene Database, 3326)

Link: https://ncbi.nlm.nih.gov/gene/3326
Set type: gene perturbation
Association: gene-gene associations by differential expression of gene A following perturbation of gene B
Measurement: gene expression by L1000 assay

Increased expression (250):
HSPA1A, IFI27, ARID4A, KLK6, KRT7, AKAP12, XIC, CX3CR1, HSPA6, TACSTD2, TNFSF10, ST6GALNAC2, NCALD, DEFB1, DNAJA3, KLK10, SLC2A10, HSPH1, CSTA, ACTA2, CLDN10, BAG3, KCTD12, FABP4, AQP3,
PTPRN2, TRIB2, AK4, CD74, ABLIM1, FABP7, C3, SERPINA1, CD14, FXYD3, VCAN, SERPINA3, KRT6A, LAMC2, SOBP, KRT14, EGR1, ZBED2, SPR, COL5A2, KIF5C, S100A2, C5AR1, GATM, COG7,
DRC9, SERPINF1, TMEM176B, FMO1, C1S, ALDH1A3, LGALS3BP, NOX4, THBS2, NIBAN1, AZGP1, ISLR, TMEM45A, ANO1, DMD, PRKCA, SLPI, MUC16, ADAM28, APOL1, EIF5A, AGPS, HTRA1, NPAS2, FRY,
TNFAIP3, MSMB, NEBL, DDX11, DNAJA1, ABAT, BHLHE41, METRN, MMP7, FHOD3, RUNX1, MAOB, COL11A1, SPARCL1, PHLDA1, LGALS9, KRT17, SERPINA5, MXRA5, A2M, SOX9, RFC5, ME2, IL32, SMCO4,
MYO1C, ADO, IL1RN, EFHD1, KRT5, NDRG2, SIRPA, SPRR1B, TSPYL5, RTP4, HSPA2, KRT6B, FAIM, WWC1, TMEM176A, CD86, ITGB4, MYBPC1, TBC1D8, TMEM100, MUC5B, C1R, PLAT, MYOF, DPYD,
RNF167, IRS2, IFIT1, CTSH, PRKCQ, GSDME, KLK7, CHST15, HLA-DRB1, PLEKHB1, FGL2, KCNN4, GALNT6, LPP, CD200, GPRC5B, LAMA3, COPS7A, MBNL2, BCAS1, GNAQ, TGM2, JUNB, WFDC2, OXA1L,
GPRC5A, BAX, TAGLN, BIK, CILP, TFPI2, KRT23, OCRL, C1RL, ANXA2, SPRY4, DNAJC7, ELF5, CSF1R, ID4, AKAP1, PLPBP, ALCAM, GJA1, KCNJ16, SPRR3, SPON1, TM7SF3, MACF1, MMP11,
PSCA, MUC5AC, SEC14L2, MMP10, CX3CL1, PADI2, ITGAM, MYRF, NCKAP1L, AKT3, IL17RB, TADA2A, CA2, ENTPD1, RASSF2, PPIF, RBM34, SYT11, XPO7, MBOAT2, FAM107A, HSPD1, TRIM29, CYBB, MITF,
TCEAL2, INSR, FBP1, SORBS1, PAPSS2, COL15A1, PTGIS, ISG20, HSP90AB1, STXBP2, PDE4B, SGPL1, CD93, PMP2, DDX42, COQ8A, NR2F1, COBL, HLA-DPA1, NCF2, MYH10, P4HA2, RIN2, GRB7, RNF128,
CAPN3, MTUS1, FN1, PFKP, VWA8, ACSF2, ATP11B, DPYS, IQCK, ALDH3B1, CCL17, FAM120A, ALAD, FGF1, TYMP, APOL2, STYXL1, AEBP1, COL3A1, CANX, TRIM14, TPD52, NFIB, CRELD2, BBOX1

Decreased expression (250):
RPS4Y1, SELENBP1, OLFM4, TMSB15A, CD99, LGALS13, TMEM158, CHAC1, NTS, PPP3CA, KIF20A, EIF1AY, CDKN2C, TMEM14B, BANK1, IL7R, ATP8A1, AKR7A2, NMU, JCHAIN, SI, H1-2, GNG11, PRDX2, KRT20,
THAP12, SLC3A1, CPA3, ALAS2, CYBRD1, SLC37A4, TSPAN13, CRY1, SKIC2, TCL1A, GATA2, FABP1, NELL2, PTTG1, CDKN3, ZBTB18, AKR1C3, NECTIN3, SPC25, GPA33, CLC, HBD, MAD2L1, SGCB, PIMREG,
FIS1, FBXO11, CLCA1, TMEM126B, TRAPPC4, OSR2, SLC26A3, STK26, F2RL1, CCNB1, LDOC1, DEFA4, SEPTIN11, ITGAE, ID1, ETS2, HOXC6, KDM5D, MYBL1, SLC2A4RG, DEFA5, CKS2, SC5D, TARDBP, ODC1,
ITPR3, APOB, HBB, SEC23A, H2AX, NRGN, TGFB1, PRKCB, ADAM9, KLRB1, SLC35A3, BMP4, CHP2, CCNG2, MEST, INPP5A, MSX1, HAT1, SLC6A8, PBK, WTAP, COQ2, CDC25B, LEF1, SUV39H1,
ACAT2, ESPL1, DHCR7, SDF4, RTN2, SLC38A2, MEP1A, IFITM2, XK, DMAC2L, P2RX5, FAM117A, REEP1, SESN1, SNCA, EPS8, ZNF329, GSTM3, APLP2, PCK1, CCN3, MGAM, AKAP7, CTDSP2, FHOD1,
SKP2, CDH17, BIRC2, PLK1, OIP5, CR2, AHSP, CNPY3, CPB1, MCUR1, NHS, MED28, ABCF1, CEACAM8, RNF6, ELN, RCHY1, GTSE1, POLR2L, HOXA10, DUOX2, RGS3, CLIC3, ARHGAP29, SEPTIN10,
CHMP3, PSMD10, CIT, DLGAP5, HBQ1, CD320, TM4SF20, FBLN1, POU2AF1, AKR1C1, CORO1C, MATN2, PDZD8, CDC20, SFN, BMX, MARCHF8, DXO, ADGRE5, DLX5, NEK2, PCP4, EXT1, NREP, FSTL1,
FDX1, REXO2, DNASE1L3, HAUS3, ATP2B1, TMEM38B, DLX2, TAX1BP3, CHI3L1, CLIC1, ACTC1, GAS6, LGR4, DDX3Y, ANXA3, GABRE, ADK, SDC2, SSBP2, NXT2, IGFBP1, TECR, MXRA8, EEF1E1, TPSAB1,
HMGB2, CLU, UBE2E1, PTTG3P, MAB21L2, PRC1, SLC7A11, VIL1, PLS3, CRABP1, MRGBP, SOCS5, PLEKHM1, COMMD8, REG1B, ASPH, MAGEA12, MIOS, ITK, ARPP21, H2AC6, BLVRB, EPB42, RCOR1, COPS4,
REG1A, CAV1, ADIPOQ, MS4A1, C4BPA, APOA1, BTG1, REV1, SLC25A37, TMEM164, IMPA2, UBL3, DEK, CLEC3B, SLIT2, EFNB2, DDAH2, CEBPA, NDC80, BAG6, CNOT2, NPTX2, TNC, PPM1B, AKR1C2
